# Dapagliflozin_A-427

Organism: Homo sapiens
Source: Harmonizome dataset Tahoe Therapeutics Tahoe 100M Perturbation Atlas
Set type: drug perturbation
Association: gene-drug perturbation associations by differential expression of gene following drug perturbation
Measurement: gene expression by RNA-seq

Dapagliflozin perturbation in A-427 cell line (Tahoe Therapeutics)

Increased expression (100):
- HSP90AB1 (heat shock protein 90 alpha family class B member 1)
- EEF2 (eukaryotic translation elongation factor 2)
- MMP12 (matrix metallopeptidase 12)
- YAP1 (Yes1 associated transcriptional regulator)
- PDE4D (phosphodiesterase 4D)
- JMJD1C (jumonji domain containing 1C)
- SLC2A3 (solute carrier family 2 member 3)
- ITGB1 (integrin subunit beta 1)
- TENM3 (teneurin transmembrane protein 3)
- DST (dystonin)
- MGAT4C (MGAT4 family member C)
- VMP1 (vacuole membrane protein 1)
- ERC1 (ELKS/RAB6-interacting/CAST family member 1)
- NDUFV2 (NADH:ubiquinone oxidoreductase core subunit V2)
- MED13L (mediator complex subunit 13L)
- EIF4A2 (eukaryotic translation initiation factor 4A2)
- PDGFC (platelet derived growth factor C)
- GSK3B (glycogen synthase kinase 3 beta)
- ERBB4 (erb-b2 receptor tyrosine kinase 4)
- SEMA3C (semaphorin 3C)
- ERRFI1 (ERBB receptor feedback inhibitor 1)
- ARL15 (ARF like GTPase 15)
- TSC22D2 (TSC22 domain family member 2)
- HIVEP2 (HIVEP zinc finger 2)
- ROBO2 (roundabout guidance receptor 2)
- EGLN1 (egl-9 family hypoxia inducible factor 1)
- USP34 (ubiquitin specific peptidase 34)
- CLTC (clathrin heavy chain)
- PUM2 (pumilio RNA binding family member 2)
- NEK7 (NIMA related kinase 7)
- DTNA (dystrobrevin alpha)
- EPHA6 (EPH receptor A6)
- TPM3 (tropomyosin 3)
- XPO1 (exportin 1)
- TEAD1 (TEA domain transcription factor 1)
- ARHGAP12 (Rho GTPase activating protein 12)
- NEBL (nebulette)
- EIF4G1 (eukaryotic translation initiation factor 4 gamma 1)
- SPTBN1 (spectrin beta, non-erythrocytic 1)
- CCNL1 (cyclin L1)
- TNPO1 (transportin 1)
- LRBA (LPS responsive beige-like anchor protein)
- CTNNA1 (catenin alpha 1)
- PHC3 (polyhomeotic homolog 3)
- CRISPLD1 (cysteine rich secretory protein LCCL domain containing 1)
- KMT2E (lysine methyltransferase 2E (inactive))
- APBB2 (amyloid beta precursor protein binding family B member 2)
- PCM1 (pericentriolar material 1)
- TXNRD1 (thioredoxin reductase 1)
- ADGRG6 (adhesion G protein-coupled receptor G6)
- PSME4 (proteasome activator subunit 4)
- HUWE1 (HECT, UBA and WWE domain containing E3 ubiquitin protein ligase 1)
- SPATS2 (spermatogenesis associated serine rich 2)
- PCBP2 (poly(rC) binding protein 2)
- H1-0 (H1.0 linker histone)
- P4HA1 (prolyl 4-hydroxylase subunit alpha 1)
- PPP6R3 (protein phosphatase 6 regulatory subunit 3)
- FER (FER tyrosine kinase)
- FXR1 (FMR1 autosomal homolog 1)
- RNF13 (ring finger protein 13)
- NECTIN3 (nectin cell adhesion molecule 3)
- MEMO1 (mediator of cell motility 1)
- TAF15 (TATA-box binding protein associated factor 15)
- CRIM1 (cysteine rich transmembrane BMP regulator 1)
- PRKCI (protein kinase C iota)
- PABPC1 (poly(A) binding protein cytoplasmic 1)
- NHSL1 (NHS like 1)
- AKT3 (AKT serine/threonine kinase 3)
- ADAM17 (ADAM metallopeptidase domain 17)
- BIRC6 (baculoviral IAP repeat containing 6)
- CELF2 (CUGBP Elav-like family member 2)
- ERBIN (erbb2 interacting protein)
- WNK1 (WNK lysine deficient protein kinase 1)
- ZFAND3 (zinc finger AN1-type containing 3)
- NBAS (NBAS subunit of NRZ tethering complex)
- ATP11B (ATPase phospholipid transporting 11B (putative))
- ARID4B (AT-rich interaction domain 4B)
- BRD2 (bromodomain containing 2)
- NCAPD2 (non-SMC condensin I complex subunit D2)
- MSI2 (musashi RNA binding protein 2)
- CDK17 (cyclin dependent kinase 17)
- KLHL24 (kelch like family member 24)
- DYNC1H1 (dynein cytoplasmic 1 heavy chain 1)
- IMMP2L (inner mitochondrial membrane peptidase subunit 2)
- HERC4 (HECT and RLD domain containing E3 ubiquitin protein ligase 4)
- TRIO (trio Rho guanine nucleotide exchange factor)
- ATP2C1 (ATPase secretory pathway Ca2+ transporting 1)
- NUP58 (nucleoporin 58)
- FBXO11 (F-box protein 11)
- PHLDA1 (pleckstrin homology like domain family A member 1)
- UBA6 (ubiquitin like modifier activating enzyme 6)
- SYNE2 (spectrin repeat containing nuclear envelope protein 2)
- TMEM41B (transmembrane protein 41B)
- STAT3 (signal transducer and activator of transcription 3)
- ASH1L (ASH1 like histone lysine methyltransferase)
- AGAP1 (ArfGAP with GTPase domain, ankyrin repeat and PH domain 1)
- MDM2 (MDM2 proto-oncogene)
- LRP6 (LDL receptor related protein 6)
- FNDC3B (fibronectin type III domain containing 3B)
- PICALM (phosphatidylinositol binding clathrin assembly protein)

Decreased expression (100):
- VIM (vimentin)
- TMSB10 (thymosin beta 10)
- GAPDH (glyceraldehyde-3-phosphate dehydrogenase)
- AREG (amphiregulin)
- PTMA (prothymosin alpha)
- TPT1 (tumor protein, translationally-controlled 1)
- MYL12B (myosin light chain 12B)
- RPLP1 (ribosomal protein lateral stalk subunit P1)
- RPL35A (ribosomal protein L35a)
- ACTG1 (actin gamma 1)
- RPL23 (ribosomal protein L23)
- FTL (ferritin light chain)
- RPL12 (ribosomal protein L12)
- NAP1L1 (nucleosome assembly protein 1 like 1)
- RPS24 (ribosomal protein S24)
- RPS6 (ribosomal protein S6)
- RPL26 (ribosomal protein L26)
- HSP90AA1 (heat shock protein 90 alpha family class A member 1)
- LOC102724023 (glutamine amidotransferase class 1 domain containing 3B)
- RPL34 (ribosomal protein L34)
- RPS19 (ribosomal protein S19)
- RPS8 (ribosomal protein S8)
- RPS3 (ribosomal protein S3)
- RPS27A (ribosomal protein S27a)
- RPL37 (ribosomal protein L37)
- CUBN (cubilin)
- HSPA5 (heat shock protein family A (Hsp70) member 5)
- RPL9 (ribosomal protein L9)
- RPS13 (ribosomal protein S13)
- RPL38 (ribosomal protein L38)
- RPL31 (ribosomal protein L31)
- EIF1 (eukaryotic translation initiation factor 1)
- IFIH1 (interferon induced with helicase C domain 1)
- RPS27 (ribosomal protein S27)
- SERPINB2 (serpin family B member 2)
- RPL19 (ribosomal protein L19)
- RPS16 (ribosomal protein S16)
- GCG (glucagon)
- HSP90B1 (heat shock protein 90 beta family member 1)
- RPS14 (ribosomal protein S14)
- RPLP2 (ribosomal protein lateral stalk subunit P2)
- RACK1 (receptor for activated C kinase 1)
- RPLP0 (ribosomal protein lateral stalk subunit P0)
- ATP5F1E (ATP synthase F1 subunit epsilon)
- RPL27 (ribosomal protein L27)
- RPS21 (ribosomal protein S21)
- RPL11 (ribosomal protein L11)
- HMGB1 (high mobility group box 1)
- PSMA7 (proteasome 20S subunit alpha 7)
- RPS29 (ribosomal protein S29)
- RPL36 (ribosomal protein L36)
- TM4SF1 (transmembrane 4 L six family member 1)
- NR2F1 (nuclear receptor subfamily 2 group F member 1)
- CALM2 (calmodulin 2)
- ALDH1A1 (aldehyde dehydrogenase 1 family member A1)
- SLC38A1 (solute carrier family 38 member 1)
- NACA (nascent polypeptide associated complex subunit alpha)
- CNRIP1 (cannabinoid receptor interacting protein 1)
- EIF2S2 (eukaryotic translation initiation factor 2 subunit beta)
- RPL7 (ribosomal protein L7)
- RPL36A (ribosomal protein L36a)
- YWHAB (tyrosine 3-monooxygenase/tryptophan 5-monooxygenase activation protein beta)
- MYL12A (myosin light chain 12A)
- NLGN1 (neuroligin 1)
- EIF5B (eukaryotic translation initiation factor 5B)
- CCND1 (cyclin D1)
- S100A10 (S100 calcium binding protein A10)
- RPL27A (ribosomal protein L27a)
- RPL5 (ribosomal protein L5)
- TBCA (tubulin folding cofactor A)
- NME2 (NME/NM23 nucleoside diphosphate kinase 2)
- RPS25 (ribosomal protein S25)
- UBA52 (ubiquitin A-52 residue ribosomal protein fusion product 1)
- RPL37A (ribosomal protein L37a)
- RPL7A (ribosomal protein L7a)
- RPS20 (ribosomal protein S20)
- VDAC1 (voltage dependent anion channel 1)
- RPL32 (ribosomal protein L32)
- HSPB1 (heat shock protein family B (small) member 1)
- BIRC3 (baculoviral IAP repeat containing 3)
- EGR1 (early growth response 1)
- ARL6IP1 (ARL6 interacting reticulophagy regulator 1)
- RPL8 (ribosomal protein L8)
- DNAJA1 (DnaJ heat shock protein family (Hsp40) member A1)
- HMGA2 (high mobility group AT-hook 2)
- RPS23 (ribosomal protein S23)
- RAD21 (RAD21 cohesin complex component)
- SLC7A11 (solute carrier family 7 member 11)
- PRDX1 (peroxiredoxin 1)
- RPL28 (ribosomal protein L28)
- BRCA1 (BRCA1 DNA repair associated)
- HNRNPAB (heterogeneous nuclear ribonucleoprotein A/B)
- CALM1 (calmodulin 1)
- KPNB1 (karyopherin subunit beta 1)
- NPR2 (natriuretic peptide receptor 2)
- ST13 (ST13 Hsp70 interacting protein)
- S100A11 (S100 calcium binding protein A11)
- RPL30 (ribosomal protein L30)
- LRRC23 (leucine rich repeat containing 23)
- HLA-B (major histocompatibility complex, class I, B)
